Organism: Homo sapiens
Source: Enrichr library Diabetes Perturbations GEO 2022
Set type: genes differentially expressed in disease samples or models against controls
Resource: https://appyters.maayanlab.cloud/#/Gene_Expression_T2D_Signatures

Up-regulated or higher (165):
FABP1, CBLN3, KLRB1, MUC15, IL7R, SIX3, ALOX15, SOHLH1, ATP2A1, BPIFA1, LPAR5, CCDC152, RBP2, APOC2, ZG16, C1QTNF9, LKAAEAR1, REG3G, SVEP1, BDKRB1, HMX2, TCF7L2, TFAP2D, S100A8, PPP1R17,
DSP, LOX, MYH13, HOXB8, MEOX2, MYL1, POU4F3, TSKS, TREML2, TREML4, HMGB4, ARL13A, GDF1, CDC25C, SLC30A8, GABRA6, SYCP1, FGF23, IGFLR1, HOXB9, LTF, FBP2, CORT, KCNK15, TBR1,
HPX, COX7B2, ARHGEF33, TFF3, SOX14, SLC6A3, PRL, TMEM71, MS4A5, CDHR5, CCDC42, SACK1G, RUNX1, KRT27, LEAP2, NKG7, KCNJ4, CCL7, APOA4, CRTAM, FAT2, MYBPC3, HES3, MYH3, LTBP2,
FOXA1, DMRTA2, VSX1, IGFBPL1, KRT20, SPINT3, ARHGAP40, CNPY1, MUC13, IL4I1, ITPKA, SLAMF1, PLEKHS1, OBP2B, NKX3-1, HOXB7, HOXD8, SPINK1, IL22, FOLR2, NUGGC, PITX2, HSPB3, SACK1F, HOXA7,
PCP2, WNT8A, MCEMP1, TMEM54, NPS, CYP27B1, CFAP73, TRIM14, GABRD, IGF2BP1, PTGIR, SPINK13, SMPX, CDC6, HCAR2, CGA, FABP12, CDC50B, ASGR1, ASB17, DAPL1, MYH4, DHH, LHX9, ALPI,
SCNN1B, CEP55, ALPK3, CD79B, LYG2, DNAJC22, SLC5A2, ADAMTS18, NRGN, SERINC4, SLC5A1, EPCAM, CLDN8, PILRA, UMODL1, NRK, MPZ, HEATR9, SP5, STAT4, APOB, SLC28A1, CYP26C1, CKM, EN2,
OSTN, SLPI, CPLX3, EMX2, CABP2, PRELID2, LTB4R2, ARSI, GPR132, MUCL1, GATA6, LY6D, L1TD1, FABP2, PLA2G5

Down-regulated or lower (150):
- KLHL30 (kelch like family member 30)
- AQP7 (aquaporin 7)
- OTOP3 (otopetrin 3)
- CYP24A1 (cytochrome P450 family 24 subfamily A member 1)
- OTOG (otogelin)
- SLC16A8 (solute carrier family 16 member 8)
- THAP8 (THAP domain containing 8)
- ARHGEF38 (Rho guanine nucleotide exchange factor 38)
- DNASE1L3 (deoxyribonuclease 1L3)
- VMO1 (vitelline membrane outer layer 1 homolog)
- PHLDB3 (pleckstrin homology like domain family B member 3)
- ITIH4 (inter-alpha-trypsin inhibitor heavy chain 4)
- PAX1 (paired box 1)
- FBXO15 (F-box protein 15)
- TINCR (TINCR ubiquitin domain containing)
- EQTN (equatorin)
- AADAT (aminoadipate aminotransferase)
- TMC1 (transmembrane channel like 1)
- XCL1 (X-C motif chemokine ligand 1)
- FOXN1 (forkhead box N1)
- KBTBD13 (kelch repeat and BTB domain containing 13)
- NTN5 (netrin 5)
- ARHGAP28 (Rho GTPase activating protein 28)
- IGFN1 (immunoglobulin like and fibronectin type III domain containing 1)
- TFAP2C (transcription factor AP-2 gamma)
- ALB (albumin)
- FCRL6 (Fc receptor like 6)
- GABRR3 (gamma-aminobutyric acid type A receptor subunit rho3)
- IRF4 (interferon regulatory factor 4)
- TRIM43B (tripartite motif containing 43B)
- PSRC1 (proline and serine rich coiled-coil 1)
- MYOM2 (myomesin 2)
- SLC14A2 (solute carrier family 14 member 2)
- ASB10 (ankyrin repeat and SOCS box containing 10)
- GPR20 (G protein-coupled receptor 20)
- ATP1A4 (ATPase Na+/K+ transporting subunit alpha 4)
- LALBA (lactalbumin alpha)
- MAPK15 (mitogen-activated protein kinase 15)
- POU2F3 (POU class 2 homeobox 3)
- ASMT (acetylserotonin O-methyltransferase)
- FBXL22 (F-box and leucine rich repeat protein 22)
- LMNTD2 (lamin tail domain containing 2)
- PYY (peptide YY)
- BPIFB4 (BPI fold containing family B member 4)
- SPAG17 (sperm associated antigen 17)
- CFHR1 (complement factor H related 1)
- PLA2G2C (phospholipase A2 group IIC)
- SIX6 (SIX homeobox 6)
- BHLHA15 (basic helix-loop-helix family member a15)
- ACTBL2 (actin beta like 2)
- ZDHHC19 (zDHHC palmitoyltransferase 19)
- LRRC36 (leucine rich repeat containing 36)
- PRSS41 (serine protease 41)
- VPREB1 (V-set pre-B cell surrogate light chain 1)
- STX19 (syntaxin 19)
- MYH8 (myosin heavy chain 8)
- ADAMTS12 (ADAM metallopeptidase with thrombospondin type 1 motif 12)
- APOM (apolipoprotein M)
- TTLL6 (tubulin tyrosine ligase like 6)
- SERPINC1 (serpin family C member 1)
- CAPN11 (calpain 11)
- PDE6A (phosphodiesterase 6A)
- MYBPH (myosin binding protein H)
- GPX6 (glutathione peroxidase 6)
- CCDC110 (coiled-coil domain containing 110)
- CALHM3 (calcium homeostasis modulator 3)
- TREML1 (triggering receptor expressed on myeloid cells like 1)
- PPEF2 (protein phosphatase with EF-hand domain 2)
- PRDM13 (PR/SET domain 13)
- ANKLE1 (ankyrin repeat and LEM domain containing 1)
- AKR1D1 (aldo-keto reductase family 1 member D1)
- B4GALNT3 (beta-1,4-N-acetyl-galactosaminyltransferase 3)
- MCOLN2 (mucolipin TRP cation channel 2)
- PRODH2 (proline dehydrogenase 2)
- RGS13 (regulator of G protein signaling 13)
- SCGB1C1 (secretoglobin family 1C member 1)
- GPR39 (G protein-coupled receptor 39)
- PKD1L1 (polycystin 1 like 1, transient receptor potential channel interacting)
- ABCC2 (ATP binding cassette subfamily C member 2)
- BMP8A (bone morphogenetic protein 8a)
- EPB42 (erythrocyte membrane protein band 4.2)
- GATA4 (GATA binding protein 4)
- CLNK (cytokine dependent hematopoietic cell linker)
- CACNG6 (calcium voltage-gated channel auxiliary subunit gamma 6)
- ANKRD33 (ankyrin repeat domain 33)
- TULP1 (TUB like protein 1)
- WDR86 (WD repeat domain 86)
- ABO (ABO, alpha 1-3-N-acetylgalactosaminyltransferase and alpha 1-3-galactosyltransferase)
- PROP1 (PROP paired-like homeobox 1)
- IL18R1 (interleukin 18 receptor 1)
- LENEP (lens epithelial protein)
- GDNF (glial cell derived neurotrophic factor)
- PLEKHG6 (pleckstrin homology and RhoGEF domain containing G6)
- KCNH4 (potassium voltage-gated channel subfamily H member 4)
- CIMIP4 (ciliary microtubule inner protein 4)
- ZSCAN5B (zinc finger and SCAN domain containing 5B)
- SPATA20 (spermatogenesis associated 20)
- NFKBID (NFKB inhibitor delta)
- VSIG1 (V-set and immunoglobulin domain containing 1)
- ASB15 (ankyrin repeat and SOCS box containing 15)
- LY6G6C (lymphocyte antigen 6 family member G6C)
- USP51 (ubiquitin specific peptidase 51)
- KLHL10 (kelch like family member 10)
- SDR9C7 (short chain dehydrogenase/reductase family 9C member 7)
- PLIN4 (perilipin 4)
- SACK1D (scaffolding CK1 anchoring protein D)
- FOXB2 (forkhead box B2)
- LAMA3 (laminin subunit alpha 3)
- LAT (linker for activation of T cells)
- CES5A (carboxylesterase 5A)
- IL17F (interleukin 17F)
- UPK2 (uroplakin 2)
- SLURP1 (secreted LY6/PLAUR domain containing 1)
- SUCNR1 (succinate receptor 1)
- FITM1 (fat storage inducing transmembrane protein 1)
- ZC3H12D (zinc finger CCCH-type containing 12D)
- ARHGAP8 (Rho GTPase activating protein 8)
- ADGRF2P (adhesion G protein-coupled receptor F2, pseudogene)
- KRT78 (keratin 78)
- FOXP3 (forkhead box P3)
- FOXG1 (forkhead box G1)
- CD27 (CD27 molecule)
- VAX2 (ventral anterior homeobox 2)
- PDZK1 (PDZ domain containing 1)
- TERT (telomerase reverse transcriptase)
- FPR2 (formyl peptide receptor 2)
- GOT1L1 (glutamic-oxaloacetic transaminase 1 like 1)
- CLEC18A (C-type lectin domain family 18 member A)
- MROH6 (maestro heat like repeat family member 6)
- DKK1 (dickkopf Wnt signaling pathway inhibitor 1)
- PLSCR5 (phospholipid scramblase family member 5)
- KCNV2 (potassium voltage-gated channel modifier subfamily V member 2)
- TNFRSF25 (TNF receptor superfamily member 25)
- SLC67A2 (solute carrier family 67 member 2)
- SLC22A12 (solute carrier family 22 member 12)
- OAS2 (2'-5'-oligoadenylate synthetase 2)
- TRIM6 (tripartite motif containing 6)
- CLCA1 (chloride channel accessory 1)
- SAA1 (serum amyloid A1)
- NR1H4 (nuclear receptor subfamily 1 group H member 4)
- FBXO43 (F-box protein 43)
- PPBP (pro-platelet basic protein)
- XKR5 (XK related 5)
- SPO11 (SPO11 initiator of meiotic double strand breaks)
- HSPA1B (heat shock protein family A (Hsp70) member 1B)
- ATP8B4 (ATPase phospholipid transporting 8B4 (putative))
- CD101 (CD101 molecule)
- SPATA19 (spermatogenesis associated 19)
- SNX31 (sorting nexin 31)
- CNTD1 (cyclin N-terminal domain containing 1)

Gene list: GSE149468 Fasting-12Hrs Mm Brainstem
Study: GSE149468
